Organism: Homo sapiens
Source: Harmonizome dataset LINCS L1000 CMAP CRISPR Knockout Consensus Signatures
Set type: gene perturbation
Association: gene-gene associations by differential expression of gene A following perturbation of gene B
Measurement: gene expression by L1000 assay

Increased expression (250):
DNAJA3 KRT14 PITX3 HTRA1 CTSD KRT7 DIPK1A PEG10 WDR7 NEAT1 PLK2 RTN2 GABRP SGK1 KRT23 TIMP3 CA2 MMP9 ANPEP AZGP1 MFAP5 RGS4 FTH1 ZNF91 CHI3L1
TIMM22 MT1E PTK2B HSPA1A XIC ELF5 MBOAT7 UROD NOTCH1 DLK1 GADD45A SPRED2 OXTR ADAMTS5 PROM1 SERPINA1 PEG3 ADM SIRPA KLF2 SGCE PDGFC LYN MIR22HG VCAM1
BEX3 NUPR1 PLIN2 CD36 ZNF512B TNNT1 DYNLL1 LTF CRYAB EGR1 TRAPPC6A FN1 REXO2 HSD17B2 ARMCX1 HMGCS1 SCGB2A1 TFPI PDGFD SNAI2 WASL MYBPC1 KLK5 SMURF2 SOD2
MT1G TCTA LOXL2 SLC66A2 CP ACTN1 GLS RFTN1 G6PD SCG5 SCGB2A2 VEGFC CXCL12 SDC4 RIPOR2 NCALD CDC20 VPS4B DPP4 EMX2 SERHL2 PKM PHACTR2 THBS1 PHLDA2
CAMTA2 MTCL1 PHLDA1 PLEKHM1 MFGE8 ZNF83 TIMP1 GALNT1 HBD MMP7 NCF1C DRAM1 KRAS NOTCH2NLA EMP3 BBOX1 NARS1 PDE4DIP PLOD2 RUNX1 CXCL10 MBNL2 PPIF PLAGL1 ENC1
RRAGD CCN3 BICC1 TPP1 AMIGO2 SLC2A6 BAMBI LDLRAD4 IL32 SEC24A MT1F KRT5 RIN2 TAX1BP3 ATP13A3 AKAP8 SCAND1 RGS16 GRAMD2B LY96 NDUFV1 ACADVL TM4SF1 TXLNA RAP1GAP2
MYH9 PIK3CD MICAL2 TFPI2 MT1X RABAC1 SLC4A4 TGFB1 RECK SERPINB2 ZNHIT1 SLC26A2 BASP1 VAMP2 RHOD PNMA2 RAB29 PRKAR2B ELAPOR1 NFAT5 LRRC17 LGALS2 DGKZ TCIRG1 CEBPD
STAB1 LMNA MVP MRTFA TPD52L2 AKR1C3 ATP2A3 NDEL1 GBE1 NT5E KDM6B ZC3H12A TUFT1 ADAM8 PDLIM2 SPHK1 PPP1R15A TRAPPC3 CCND3 BEX4 PDZK1IP1 DAB2 TNFRSF25 SIKE1 STC2
SOX9 CDH6 TLE4 MAP3K7CL MAFF MXRA7 SQSTM1 HMGCS2 NPY1R FKBP11 MGRN1 ERCC1 PFN2 CDK11A KLF10 DUSP5 AKR1B1 TMEM147 DNAJB14 PFKP EHD2 ROPN1B TBC1D4 MNT SEPHS2
NDUFA3 CAPN3 CLDN8 SFXN3 CENPT BCL2A1 ARL4C TSC22D2 MARCHF3 ARPC4 TUBA4A MUC1 GBA1LP KCNE4 PLD3 PADI2 TRIM8 AREG STOML1 CAPN1 CLUH PYCARD MED13L FABP4 PDPK1

Decreased expression (250):
NELL2 METRN MMP1 RPS4Y1 MMP12 NTS GPM6B FZD6 PSAT1 CHAC1 SRC FERMT1 KDM5D EIF1AY CD99 CXADR MAP2K6 CSGALNACT1 CNPY3 EMP2 AGR2 SCGB1A1 ERBB3 DHRS3 SRSF1
RAB25 RETREG1 ALDH1A3 TXNIP S100A7 LGALS13 MGP SSBP2 RBBP4 BLTP2 BCLAF1 MMP3 SORD HOXB7 YBX3 LTBP1 RHOH CARMIL1 BMP4 HOMER2 TAF9B STEAP1 PBX1 OSR2 MMP10
LY6D CHN1 MYO5C RARRES1 TSPAN8 ID1 SYBU CAV2 COLEC12 GLUL ANO1 SPC25 SEMA3B ALDOC FOXF1 COL1A2 ALDH5A1 SMARCA1 TGFB3 PTCH1 PTGES3 ITM2A KRT13 ATP1A2 KIF5C
PCDH9 CALB1 KIF18A FZD5 CFD SNX13 CAPRIN1 ALDH2 SLC39A8 SELENOP RHOA EXOC5 FA2H ARHGDIB STAT3 TFDP1 CCL14 NEBL EPHB2 SRSF7 HMGB1 SLCO1B3 NDNF DEFB1 XRCC5
ACTG2 SMU1 NFYB ADGRG6 ANOS1 LTA4H TMED10 PAPSS1 AOPEP ODC1 SERPINB9 ACAT2 RIOX2 STC1 ANXA1 HLA-DPA1 GPM6A MFAP4 TMPRSS4 TUBB2A AFF1 WNT5A SELENBP1 FBLN1 SPRR3
ID2 GALNT12 ANKS1B WFDC2 SEMA4D VLDLR CFAP298 CSTA NVL HSPD1 CALCA STT3A S100P PMEPA1 CFH HSP90B1 SFTPC ZNF207 ETS2 MRPL42 CACYBP PDE4D SET GRB14 RCAN1
SERINC5 KLHL7 OLFML3 DCHS1 CLEC2B CYP2B6 ALDH1A2 DDX3Y MTARC1 CNIH4 ADIRF ZBTB1 BPHL CHKB AGPAT5 RARRES2 XPO7 SCAMP1 PSMD11 MYRF S100B ITGA10 ZBTB18 MAP3K5 DSTN
NINL GNAI1 LRRFIP1 MAP3K1 RAMP1 COL21A1 RUSC1 GDE1 NR4A2 PGAP1 ATP10B DAZAP2 ABHD17B HIP1 H2AZ2 ZNF318 YWHAB ITGA6 SORBS1 LIMD1 NUDT21 GYG2 BMP6 MXRA5 SYK
YEATS4 SHTN1 GPRC5A IFT57 INSR IGFBP2 CAV1 CLDND1 FRS2 ITPR1 PRRX1 HSD17B4 KCTD20 COL15A1 HSP90AA1 CTSC CHST11 SPAG5 WFDC1 LUM CTSZ MARCO DUOX2 TRA2A BHLHE41
TPBG LAMP3 MYO1B CNTN1 ERAP2 CPS1 PRKCB BORA PRIM2 CD1A FGFR3 FEZ1 PDE3B SERPINB6 DES ANP32A EPB41L4B CASP10 PRNP TMEFF1 GLE1 CPM NAT1 AGTPBP1 CLU

Set: CLK1
CDC-like kinase 1. This gene encodes a member of the CDC2-like (or LAMMER) family of dual specificity protein kinases. In the nucleus, the encoded protein phosphorylates serine/arginine-rich proteins involved in pre-mRNA processing, releasing them into the nucleoplasm. The choice of splice sites during pre-mRNA processing may be regulated by the concentration of transacting factors, including serine/arginine rich proteins. Therefore, the encoded protein may play an indirect role in governing splice site selection. Multiple transcript variants encoding different isoforms have been found for this gene. [provided by RefSeq, Jun 2009] (NCBI Entrez Gene Database, 1195)
Link: https://ncbi.nlm.nih.gov/gene/1195
